Gene list: SA-1457169
Species: Homo sapiens
Database: Harmonizome dataset LINCS L1000 CMAP Chemical Perturbation Consensus Signatures
Set type: small molecule perturbation
Association: gene-small molecule associations by differential expression of gene following small molecule perturbation
Measurement: gene expression by L1000 assay

Increased expression (1):
C5

Decreased expression (1):
PARP2
